CPC001 HA1E 24H-ebpc-10.0
Homo sapiens, Enrichr library LINCS L1000 Chem Pert

Set type: genes differentially expressed after treatment with a drug or compound
Resource: https://clue.io/

Up-regulated or higher (42):
- PRL (prolactin)
- AOX1 (aldehyde oxidase 1)
- CPNE6 (copine 6)
- KCNF1 (potassium voltage-gated channel modifier subfamily F member 1)
- EPHX2 (epoxide hydrolase 2)
- HLA-DRA (major histocompatibility complex, class II, DR alpha)
- UBR7 (ubiquitin protein ligase E3 component n-recognin 7)
- CCKBR (cholecystokinin B receptor)
- TCP10L (t-complex 10 like)
- RAD50 (RAD50 double strand break repair protein)
- ATP1B1 (ATPase Na+/K+ transporting subunit beta 1)
- SMPD1 (sphingomyelin phosphodiesterase 1)
- CDC14B (cell division cycle 14B)
- SIGLEC8 (sialic acid binding Ig like lectin 8)
- MYO1F (myosin IF)
- APMAP (adipocyte plasma membrane associated protein)
- TGM1 (transglutaminase 1)
- IL16 (interleukin 16)
- RBKS (ribokinase)
- KERA (keratocan)
- FZD7 (frizzled class receptor 7)
- RNF167 (ring finger protein 167)
- ALG8 (ALG8 alpha-1,3-glucosyltransferase)
- IGF1R (insulin like growth factor 1 receptor)
- ENPP1 (ectonucleotide pyrophosphatase/phosphodiesterase 1)
- NR4A2 (nuclear receptor subfamily 4 group A member 2)
- TMEM230 (transmembrane protein 230)
- SPICE1 (spindle and centriole associated protein 1)
- ESR1 (estrogen receptor 1)
- ARPP19 (cAMP regulated phosphoprotein 19)
- PTMA (prothymosin alpha)
- CCHCR1 (coiled-coil alpha-helical rod protein 1)
- LOC100508797
- ARID4B (AT-rich interaction domain 4B)
- BCAR3 (BCAR3 adaptor protein, NSP family member)
- PARM1 (prostate androgen-regulated mucin-like protein 1)
- PLEKHH3 (pleckstrin homology, MyTH4 and FERM domain containing H3)
- CALCRL (calcitonin receptor like receptor)
- SNX11 (sorting nexin 11)
- BET1 (Bet1 golgi vesicular membrane trafficking protein)
- ABCA1 (ATP binding cassette subfamily A member 1)
- RPAIN (RPA interacting protein)

Down-regulated or lower (45):
IGFBP1, ADRA2A, C14orf93, IGFBP2, HHEX, ABCA5, DHRS2, ADSS2, PTPRJ, FNDC4, WDR26, CIB2, HLA-DOA, CLIP1, HMOX1, PRDM5, APC2, B4GALT7, NFATC3, EPB41L1, CSPG4, ABCA6, INF2, ATP2B4, AP1M2,
DNAL4, CASP1, HBS1L, BPESC1, GULP1, ING1, BCLAF1, ELAVL4, PTK2B, CTF1, DSCR4, CPS1-IT1, CCL18, NTRK2, ASMTL-AS1, ADRB3, NOP14-AS1, DCAF11, CSNK2A1, COPZ2
